Organism: Homo sapiens
Source: Harmonizome dataset LINCS L1000 CMAP Signatures of Differentially Expressed Genes for Small Molecules
Set type: small molecule perturbation
Association: gene-small molecule associations by differential expression of gene following small molecule perturbation
Measurement: gene expression by L1000 assay

Increased expression (54):
- 1060P11.3
- ABCC1 (ATP binding cassette subfamily C member 1 (ABCC1 blood group))
- ALAS1 (5'-aminolevulinate synthase 1)
- ALDH2 (aldehyde dehydrogenase 2 family member)
- AMDHD2 (amidohydrolase domain containing 2)
- AMPD3 (adenosine monophosphate deaminase 3)
- APOD (apolipoprotein D)
- ASNS (asparagine synthetase (glutamine-hydrolyzing))
- BAX (BCL2 associated X, apoptosis regulator)
- CDKN1A (cyclin dependent kinase inhibitor 1A)
- CEBPB (CCAAT enhancer binding protein beta)
- CHI3L1 (chitinase 3 like 1)
- CTSD (cathepsin D)
- DDIT3 (DNA damage inducible transcript 3)
- ETV5 (ETS variant transcription factor 5)
- FTH1 (ferritin heavy chain 1)
- GDF15 (growth differentiation factor 15)
- GPR137B (G protein-coupled receptor 137B)
- HMOX1 (heme oxygenase 1)
- HOMER1 (homer scaffold protein 1)
- KAZN (kazrin, periplakin interacting protein)
- KRT23 (keratin 23)
- LAPTM4B (lysosomal protein transmembrane 4 beta)
- LGALS3 (galectin 3)
- MAFF (MAF bZIP transcription factor F)
- MDK (midkine)
- MTCL1 (microtubule crosslinking factor 1)
- MVP (major vault protein)
- NOL3 (nucleolar protein 3)
- NQO1 (NAD(P)H quinone dehydrogenase 1)
- NRCAM (neuronal cell adhesion molecule)
- NUPR1 (nuclear protein 1, transcriptional regulator)
- PCK2 (phosphoenolpyruvate carboxykinase 2, mitochondrial)
- PHGDH (phosphoglycerate dehydrogenase)
- PIR (pirin)
- PLD3 (phospholipase D family member 3)
- PLPP3 (phospholipid phosphatase 3)
- PPIC (peptidylprolyl isomerase C)
- PTN (pleiotrophin)
- RRAGD (Ras related GTP binding D)
- SCRG1 (stimulator of chondrogenesis 1)
- SLC30A1 (solute carrier family 30 member 1)
- SLC67A1 (solute carrier family 67 member 1)
- SLC7A11 (solute carrier family 7 member 11)
- SOX9 (SRY-box transcription factor 9)
- SPP1 (secreted phosphoprotein 1)
- SPRY1 (sprouty RTK signaling antagonist 1)
- SPRY2 (sprouty RTK signaling antagonist 2)
- SQSTM1 (sequestosome 1)
- STAT3 (signal transducer and activator of transcription 3)
- TPP1 (tripeptidyl peptidase 1)
- VAT1 (vesicle amine transport 1)
- YARS1 (tyrosyl-tRNA synthetase 1)
- ZMAT3 (zinc finger matrin-type 3)

Decreased expression (51):
- ADGRF5 (adhesion G protein-coupled receptor F5)
- ADH1B (alcohol dehydrogenase 1B (class I), beta polypeptide)
- AREG (amphiregulin)
- ARHGDIB (Rho GDP dissociation inhibitor beta)
- ATAD2 (ATPase family AAA domain containing 2)
- CAV1 (caveolin 1)
- CCNA2 (cyclin A2)
- CD200 (CD200 molecule)
- CD24 (CD24 molecule)
- COL1A2 (collagen type I alpha 2 chain)
- COL3A1 (collagen type III alpha 1 chain)
- CTNNAL1 (catenin alpha like 1)
- DUT (deoxyuridine triphosphatase)
- EAPP (E2F associated phosphoprotein)
- EMP1 (epithelial membrane protein 1)
- F13A1 (coagulation factor XIII A chain)
- FASN (fatty acid synthase)
- FHL1 (four and a half LIM domains 1)
- GINS2 (GINS complex subunit 2)
- GNAS (GNAS complex locus)
- GPER1 (G protein-coupled estrogen receptor 1)
- HMGB2 (high mobility group box 2)
- HSPA1A (heat shock protein family A (Hsp70) member 1A)
- IFITM3 (interferon induced transmembrane protein 3)
- IGFBP7 (insulin like growth factor binding protein 7)
- JCHAIN (joining chain of multimeric IgA and IgM)
- KIF20A (kinesin family member 20A)
- L1CAM (L1 cell adhesion molecule)
- LOXL2 (lysyl oxidase like 2)
- MATN2 (matrilin 2)
- MCM5 (minichromosome maintenance complex component 5)
- MOK (MOK protein kinase)
- NID1 (nidogen 1)
- NMU (neuromedin U)
- NR2F2 (nuclear receptor subfamily 2 group F member 2)
- PAN2 (poly(A) specific ribonuclease subunit PAN2)
- POSTN (periostin)
- RGS5 (regulator of G protein signaling 5)
- SDC2 (syndecan 2)
- SFTPA2 (surfactant protein A2)
- SFTPB (surfactant protein B)
- SMC4 (structural maintenance of chromosomes 4)
- SPARC (secreted protein acidic and cysteine rich)
- SQOR (sulfide quinone oxidoreductase)
- TCF4 (transcription factor 4)
- THBS1 (thrombospondin 1)
- TIMP3 (TIMP metallopeptidase inhibitor 3)
- TMSB15A (thymosin beta 15A)
- TNS3 (tensin 3)
- TPM1 (tropomyosin 1)
- TPX2 (TPX2 microtubule nucleation factor)

Gene set: BRD-K50168500_canertinib_A375_24_h_1.11_um
